# NRL_Deficiency_GDS1693_236_mouse_Photoreceptors cells of retinas at P2

Organism: Mus musculus (genes given as human orthologs)
Source: Harmonizome dataset GEO Signatures of Differentially Expressed Genes for Gene Perturbations
Set type: gene perturbation
Association: gene-gene associations by differential expression of gene A following perturbation of gene B
Measurement: gene expression by microarray

Increased expression (218):
ABCF2 ABHD14B ADCY2 AGFG2 AKAP11 ALDH6A1 AMPD2 ANKRD33 AP3S2 ARF3 ARHGAP32 ARL6IP6 ATOX1 BMP2 BOLA3 BRI3 CAMK2B CCL22 CD19 CDCA7 CDH18 CDK5RAP1 CH25H CLDN5 CLK3
CLSPN CLXN CNGB3 CNIH2 COMMD9 CPSF1 CPVL CROT CTSE CYP4A22 DNAJA2 DNAJC11 DPP8 DSG2 DUSP13B DUSP6 DYDC1 EIF4ENIF1 ELOVL4 EPHA8 FABP5 FABP7 FAM47A FHIP2B FTL
GATD1 GCK GDPD3 GIPC1 GLI2 GLYR1 GNAI3 GNAT2 GNB3 GOLGA7 GPX5 GRM2 GSDMA GSTCD H1-2 H2BC10 H2BW2 HAND1 HARBI1 HIGD2A HSD11B1 HSD17B2 HSPB6 IFRD1 IL18
IL20RA IMP4 IQSEC2 JTB KCTD9 KHDC1L KIF12 KIF3C KIRREL3 KLHL36 KMT5A KNL1 KRT18 LAMA3 LBP LDB3 LDHAL6B LEPROT LIG1 LMO2 LRPPRC LYPD5 MAB21L1 MACROD1 MAP1B
MCAT ME1 METTL1 MFAP1 MFAP5 MFSD1 MFSD2A MIMS2 MOB1A MOXD1 MRPL55 MRPS14 MTNR1A MYBPC1 NDUFA6 NDUFV1 NGB NNAT NSMCE4A NTN5 NUDT22 OPN1SW ORC3 OTOP3 OTUD4
OTX2 P3H3 PALS2 PARD6B PCDH8 PDE6C PDZD2 PINK1 PLVAP PNP POLR2I POLR3E POLRMT PPP2R5B PRDM8 PRICKLE2 PRMT8 PSENEN PSMA1 PTK2B PTPN22 PTTG1IP QSOX1 RAB30 RAPGEF6
RASGEF1B RBM3 RBP4 RETNLB RIPK1 RPL18A RPS19 RPS26 RSAD2 RSL24D1 RTKN2 RTL8C RTN4RL1 SEPTIN4 SERINC5 SIX6 SLC1A4 SLC1A7 SLC43A1 SLITRK6 SMPDL3A SMUG1 SNN SNX24 SOCS3
SPACA1 SPATS2 SPHKAP ST3GAL6 STAB1 STON1 STXBP3 SVIP SYNPO SYT9 TAF4B TET1 THAP11 THSD7A THUMPD1 TMEM132D TMPPE TNFRSF10A TRADD TRIM54 TRPV6 TSTD2 TUFT1 TVP23B TXNDC16
TXNIP TXNL4A UBE2Q2 URM1 USP1 USP10 USP27X VAMP3 WBP2 WDR31 WHRN WSCD2 YPEL1 ZNF112 ZNF365 ZNF672 ZNF775 ZSWIM1

Decreased expression (254):
GLDC, PLAAT1, PCDH17, CTR9, ADGRL3, PDIA2, MREG, PURG, VOPP1, EPB41, ASIC5, ROM1, HMX3, GALC, SUN2, AFF3, NRL, GPR15, LRATD2, CWF19L1, PLA2G7, RPGR, SCN3A, DCAF13, EGR1,
PRAP1, TMEM87A, INHBA, VLDLR, NIBAN1, OSGIN1, PPA2, STAP2, AP1S2, BMP2K, TLCD5, DACT3, THEMIS, GOLT1A, GCA, STARD6, LRRN1, LUC7L3, RNF6, HOXC8, SAMD7, KLHL4, ARHGAP44, NDUFS2, TSPYL4,
EGR3, PERP, TMEM151A, FOS, LMAN2, ASB7, SHE, PDC, RAPH1, SMIM23, KCNQ3, SIPA1L3, GRIA2, RORB, SPATA2, PRKD1, SLC25A53, CCDC126, TUBB2A, DYRK2, GAD1, RAI2, ITGAV, GPR6, NAF1,
ZNF558, RUNX1T1, NALF1, ROBO1, POU4F1, EBPL, MYO9A, UQCRB, TCERG1, RAB14, SWT1, SYT4, PDZK1IP1, POPDC2, RP1, FRMPD2, CSF2, MINAR2, ESYT2, GJA1, SYNGR4, SAG, GPC2, PAX7, TEN1,
RNF182, PDGFD, AMELY, CCDC88A, SERTAD4, CD164, REEP6, N4BP3, ELMOD2, BCL2L12, TUBA8, KCTD8, FGF2, GPHA2, LUM, GNG3, RBM45, DNAJA3, COL6A1, GNB1, LRP4, AMBN, MICAL3, SLC6A1, SLC38A6,
ABCA5, SLC27A2, THBS1, PSMD14, CD200, PADI2, PDCD6IP, MVD, FMC1, CEP19, EYA3, SEPTIN14, SNX30, CST3, POLR1A, TRAPPC8, ZNF423, STYXL2, AUTS2, MEN1, MAB21L2, HAUS1, CBLN2, SPAG4, ZNF43,
TFAP2A, RNF26, PIGP, LANCL2, DUSP14, RND3, PIK3R3, LHFPL6, UTP14C, DACH2, ZNF563, PLEKHA2, MEAK7, VPS39, SNTB2, KPTN, DNAJC25, ADGRB3, YPEL4, ADAMTS4, LIPI, PDE6B, DDX60, LEO1, NHLH2,
NXPH3, FAT1, GEMIN7, ZFC3H1, FABP3, BLM, EVI5, AKAP12, SP6, ACRV1, CX3CR1, FAM163A, CC2D2A, SLCO2A1, RS1, SLC7A11, ADA, CCDC89, SAMD1, RIDA, IGIP, MSR1, PPP6R1, ERP27, SCUBE3,
IL12RB1, TFAP2B, GLRA2, CHIT1, RHO, TFAP2C, PLPBP, CAMK1, TRPM5, ATP13A5, SLC4A2, ST6GAL2, LRCH1, BCAS3, PLOD1, ESAM, CHDH, F2R, SLA2, RIMS1, SHISA2, JARID2, FAT4, CHODL, NIBAN3,
CHD9, FMNL2, RBM20, COQ10A, SPEN, PRKAR2B, CADPS, GNGT1, NEGR1, PRMT2, FSTL5, KLB, ZFHX3, ZSCAN12, ZDHHC14, ZNF519, ZCCHC24, SPATA1, NEUROG2, SNX10, ZC3H10, USP6NL, SEMA4G, RBMS1, BNIP3,
SARDH, RECK, KGD4, NR2E3

Study: GDS1693
Link: http://www.ncbi.nlm.nih.gov/geo/query/acc.cgi?acc=GDS1693
